# ZNF853

Organism: Homo sapiens
Source: CM4AI KOLF21J CRISPRi Gene Perturbation Atlas, Harmonizome

Up-regulated genes (237):
CTCFL, SLC5A1, CD8B, SLC46A3, CCDC89, KCNK3, TMEM182, HMX1, TC2N, URAD, GPR132, SIGLEC9, PCDH8, TBC1D28, CES5A, GTF2H2C, ATOH8, SLC26A1, OR2A1, RNF227, VIT, GRIN1, TCN1, LVRN, SLC22A11,
VRK3, ANXA8, SPMIP11, COL7A1, EOMES, ATR, ZSCAN20, GPR45, TRIM50, IZUMO4, SGPP1, FANCM, BICC1, CLN8, SLC39A5, GOLGA6C, CD8B2, LHX9, MMP26, ZIM2, PLA2G4E, PYHIN1, TNFSF10, SH3BP2, VWC2L,
MDK, TRIM77, AANAT, AKAP14, GOLGA7B, FBXO40, SCEL, RERGL, HOXD3, KCNJ8, TBX1, ZNF648, AGTPBP1, NDRG1, CXCL1, GALNT9, RNF167, SPG7, ZPLD1, TMEM229B, CAMK1G, TIMM50, SIRPD, SULT1A2, KCNK4,
MAP9, KY, ADGRE2, LPO, TM4SF1, TBATA, LY86, PNN, DMBX1, AMIGO1, DHDDS, PCDHGA12, RXRG, CACNA1I, SAG, TMIGD1, ACOT1, OTOR, EIF2AK2, SAXO2, WDR12, OTUD6A, GOLGA6A, SYP, PCDHGB5,
TH, PNLIPRP1, GSTT2, TLR6, SMIM39, OR13A1, TMEM233, ARHGAP15, DAO, BGN, SFXN3, PADI6, ERAS, SEPTIN12, CHIA, GABRG2, TCEA3, DDN, PLIN1, TBPL2, EFCAB14, GPR85, GNAT1, SEMG1, H2BK1,
JUN, DEFB134, ERVMER34-1, CTH, FOLR2, AGXT2, DIO3, APOA1, BTG2, PNPLA1, DARS1, NPIPB9, PNOC, SETX, FBXO41, ITGB7, LOXL4, AXDND1, OR1B1, COX8C, MPO, PTBP2, RPEL1, ANGPTL7, LONRF3,
KLRF1, CLEC2B, HAO2, HS3ST2, CYS1, GJA4, FBXO34, ATOH7, PDILT, RNF113B, TBC1D3B, CDC6, ABCA9, FAM161B, PAPOLB, CST11, SLC17A2, GUCY2D, BTLA, NFRKB, OR2J3, BEND2, CELF6, SLC9C2, NR1I3,
VAX2, PTMA, CBY2, UMOD, GGN, SPPL3, ANKRD30B, TAAR1, HPN, CST4, C1QTNF3, IRX5, RMDN2, SPMAP1, TMEM276-ZFTRAF1, CLEC12A, AGTR1, ARX, SLC7A11, BTK, COX6C, SAMD5, ADAM18, LYPLA2, RSPO1,
GJB6, IL40, CHD4, MZB1, SPMIP1, PLPPR5, CRYBA1, CPB1, B3GNT8, NLRC3, C6orf62, TXNDC8, SLC12A3, CLEC7A, SAA1, BMP2, P2RY12, LARP4, MED15, LTB4R2, GNA15, PRSS55, ZNF433, SNAPC4, KIF22,
ZC3H12D, NPBWR1, NUP42, DMRTB1, RASA2, ZBED6, GOLGA6D, SHOX2, CPEB1, OLAH, STMN4, CASZ1
